# ZBTB11

Organism: Homo sapiens
Source: CM4AI KOLF21J CRISPRi Gene Perturbation Atlas, Harmonizome

Up-regulated genes (261):
ABCB7, ACADL, ACOT1, ACTA1, ACVRL1, AJM1, AP5S1, APH1A, APOE, APOL6, AQP1, AQP5, AREG, ARMC6, ARRDC4, ASCL2, ATP8B4, B4GALT4, BARX1, BHMT, BMP4, BST1, C11orf65, C17orf107, C1orf146,
C1orf74, C5orf63, C6orf163, CA13, CAMK2B, CARMIL3, CATSPERT, CBLIF, CCDC125, CCDC152, CD22, CD48, CD69, CD79B, CDC20B, CER1, CFAP418, CFAP43, CFAP45, CLCN1, CLDN18, CLSTN2, CLTB, CMKLR1, CNNM1,
CNR2, CNTN5, COASY, COL15A1, COL17A1, COL28A1, COMMD3, CRYBB3, CSAD, CSNK1G1, CYBC1, CYFIP2, CYGB, CYP26B1, CYP26C1, CYP2B6, CYP7B1, DBH, DMBX1, DYNLT5, EBF4, EID2, EPB41L2, EPHX4, ESS2,
FAM229B, FAM78A, FARP2, FBLL1, FBLN5, FBLN7, FBXO4, FCRLB, FGF16, FGF21, FLACC1, FMO5, FNTA, FOSL2, FOXL2NB, FREM3, FSTL5, GABRA1, GAPDHS, GAS1, GHDC, GIPC3, GJA9, GPHA2, GREM2,
GRIN1, HCLS1, HES4, HIGD1B, HIVEP3, HLA-DQA1, HLA-DQB1, HRH4, HSBP1L1, HSD17B3, IDS, IFT52, IL17C, IL18, IL5, INKA1, ITGA11, JUN, KCNH1, KLF5, KLHDC8A, KLHL15, KRT86, LARS2, LAT2,
LGALS4, LGR6, LILRA6, LILRB3, LMX1B, LOC124903233, LPAR5, LRCH3, LRP5, LRRC3, LRRD1, LYG1, MAP3K19, MATCAP2, MATN3, MEI4, MINAR1, MISP3, MLLT10, MOGAT1, MT2A, MTNR1B, MZB1, NAT1, NBPF1,
NBPF14, NCOA3, NECAB2, NIM1K, NME5, NOTCH2NLB, NPIPA5, NPIPB12, NPPC, NUDT18, OBI1, OR14A2, OR1F1, OR2A14, OR51I2, OSGIN1, OTUD1, P2RX7, PCDHA9, PCSK4, PIERCE2, PIGZ, PKD2L1, PKIG, PLD1,
PLEKHN1, POC1B-DUSP6, POGLUT2, PP2D1, PPP2R2B, PRDX1, PROK2, PRRT2, PTGR3, PTPRN, RAB27B, RAD51AP2, RANBP6, RARRES2, RASSF5, RASSF6, RBM44, RDH12, RDH5, RFX8, RGPD1, RGS20, RGS8, RIBC1, RNASE1,
RNF114, RPL7, RRAGC, RXFP2, S1PR1, SAMD10, SGSM3, SLC17A8, SLC22A14, SLC22A2, SLC32A1, SLC35B2, SLC46A1, SLC49A3, SMCO2, SNPH, SOX30, SPATS1, SPHK1, SPINK1, SPMIP2, SSTR1, STARD5, TAC1, TAFA3,
TAS2R30, TBC1D30, TBKBP1, TCEA3, TEAD3, TECTA, TEX101, TEX29, TFEB, THAP4, TICAM1, TIGD3, TLN2, TLR3, TMEM100, TMEM213, TMIE, TNFAIP3, TRIM25, TRIM54, TRMO, TSACC, TSPAN11, TXNDC9, UBASH3B,
UNC5D, UPK1B, VEZT, VIT, VWC2L, WDSUB1, WNT4, ZDHHC11B, ZNF226, ZNF385C, ZNF98
